Organism: Homo sapiens
Source: Harmonizome dataset Tahoe Therapeutics Tahoe 100M Perturbation Atlas
Set type: drug perturbation
Association: gene-drug perturbation associations by differential expression of gene following drug perturbation
Measurement: gene expression by RNA-seq

Increased expression (100):
CXCL8, SOD2, SDK1, FAM13A, NAMPT, FNDC3B, GRB10, UBR5, HSP90AB1, GPRC5A, ATP13A3, FTH1, RUNX2, FHIP1A, PRELID2, TRIO, ABCA1, IGFBP3, ADD3, HELZ, PCBP2, RICTOR, NAV2, ERO1A, SIK3,
MEF2A, ITPR1, PDK3, GBE1, YBX1, NGLY1, DOCK5, FAM20C, PIAS2, ZNF292, RNF145, OGA, SLC5A3, KMT2C, ASPH, USP3, TENT5A, MYO1B, DSCAM, NBAS, CNOT2, ESYT2, RIOK3, PID1, RAB27B,
KDM3A, USP9X, DHX15, QKI, AP3S1, ADAM17, TRA2A, GPC6, RARB, HILPDA, CACNB4, PTPRR, PICALM, HIVEP2, ASCC3, BHLHE40, PUM2, CHD1, INSIG1, KANSL1, TOP2B, UBA6, PTK2, MYOF, PPP1R15A,
HNRNPA1, PTBP2, ANKRD11, RB1CC1, APLP2, PARP8, RUNX1, ACTR3, PDGFC, ZEB2, BIRC2, AHR, IMMP2L, PDIA6, TAS2R14, SLTM, NPM1, RAB8B, PPP2R2A, PTGS2, EPS8, LOXL2, SDC4, PDE4D, SLC6A6

Decreased expression (100):
GAPDH, VIM, MT2A, CD44, HSP90B1, PITPNC1, NDRG1, STC1, TMSB10, LOX, SIPA1L1, USP34, ITGA2, TFPI2, ANTXR2, GFPT2, AKAP9, EGFR, BPTF, RPLP1, GLCCI1, ARHGAP5, NTN4, MINDY2, TPT1,
PALM2AKAP2, CD55, SAMD9, RPS19, SYT1, TM4SF1, S100A10, TMSB4X, EXT1, RPS2, EHBP1, HDLBP, CDCP1, BCAS3, CAMK1D, ECE1, ZBTB20, BMERB1, RNF24, RPL38, FNBP1, RAB1A, RSU1, EIF1, CEP350,
MYO10, ACTR2, SLC38A1, RPS13, MAST4, FN1, SEPTIN9, S100A6, IFI16, PNRC1, MYO9A, FRMD4A, ATF7, SLC25A37, ZBTB38, NRP1, PRG2, EIF4G3, RPL32, SEC31A, RPL31, DUSP5, VDAC1, RPL35A, HLA-B,
HMGA1, GLG1, RPLP2, SNX6, LTBP1, IFI6, KSR1, HM13, CLTC, FTL, RPS21, NCOA7, ZC3H12C, CACNA2D1, LRCH3, RPL28, RPL12, SLFN5, PRKCA, DLGAP4, UMAD1, RPS24, NUMB, COPB1, TASOR2

Gene list: Sulfatinib_NCI-H1792
Sulfatinib perturbation in NCI-H1792 cell line (Tahoe Therapeutics)
